Organism: Homo sapiens
Source: Harmonizome dataset CMAP Signatures of Differentially Expressed Genes for Small Molecules
Set type: small molecule perturbation
Association: gene-small molecule associations by differential expression of gene following small molecule perturbation
Measurement: gene expression by microarray

Increased expression (100):
APOM, FASTKD4, PLA2G1B, VGF, PEX26, ADARB1, VN1R1, CDC14B, TTLL4, LIPG, TRMO, SCD, ZNF235, HPCAL4, C8A, NRN1, ZNF334, NOX1, SEMA7A, H2BC17, ADD2, TMEFF1, ZNF407, ADAM23, LGALS8,
BAGE, ZBTB18, PLD1, BEAN1, MYCL, VAMP2, CDK10, NCF4, SGSM3, HEATR6, CARD9, OLFML2B, CCL21, SMAD4, STON1, THBD, LDB2, CNTFR, LLGL1, CALHM2, A4GALT, H4C8, PKP4, TFCP2L1, AKR1D1,
PDE10A, ATN1, TMT1A, CXCR4, IL18R1, KRT4, NRG1, IL12A, FAS, RPA4, ERN1, MLN, MAP7, TUBA3C, PRKG1, GK3, AKAP7, MED16, WHRN, PAWR, TRPM3, EDRF1, SLC66A1, FUZ, RXRB,
CASP8, LCT, CD40LG, CFLAR, AQP1, PLCL2, LPIN2, GJA8, FBXO22, DST, TMC6, DYRK1A, HABP4, IGHA1, HIPK3, HFE, NDRG2, MYBPC3, TIMM50, THRB, KCNN1, TBXA2R, LCOR, CACNG4, AKAP5

Decreased expression (95):
CABYR, XYLT2, CD68, MACF1, PLXNA3, BFSP1, KDM8, DNAL4, CORO1A, TTLL1, CDADC1, ONECUT2, EFNB1, LMTK1, ZNF268, CRYBB2P1, RIMBP2, SGTA, TLR2, MYO1F, FRMPD1, RNF2, LSM14B, CCNO, ARPIN,
SLC9A2, KRT33A, AMDHD2, BTF3P11, RSPH14, COG4, GRAMD1C, EPN1, CASP5, PLD2, PADI1, WDR25, NUP62CL, OPA3, RNPEPL1, LYPD3, DDN, IRF2BP1, MMP3, RIN1, CRELD1, ZNF358, CUZD1, SUGP1, CYP2J2,
NAALAD2, CNGB3, SARM1, CPNE7, TEAD1, MFSD11, PLAG1, MON1B, PLEKHF1, CHAC1, BST1, APOC4, RAPGEFL1, TMC5, CHI3L2, ZCWPW1, OASL, RASSF8, CPED1, TRIM25, TMEM212, SLAMF7, NIPAL2, SLC9A5, FRS3,
TSNAXIP1, QSER1, AGMAT, EXO5, SLC6A9, STAB2, CDON, C1orf105, LPAR4, MAST3, AXIN1, SLC75A1, R3HCC1L, GUCY1A2, GTPBP2, CA9, GUCY1B2, LAMC3, DMBT1, UBQLN4

Gene list: pronetalol-3984
